Organism: Homo sapiens
Source: Harmonizome dataset LINCS L1000 CMAP Chemical Perturbation Consensus Signatures
Set type: small molecule perturbation
Association: gene-small molecule associations by differential expression of gene following small molecule perturbation
Measurement: gene expression by L1000 assay

Increased expression (238):
FGF14, PEPD, GRTP1, AHDC1, NRN1, RAB31, PPP4C, ADAM9, TRPM8, BMERB1, SNTG2, PHKG1, G0S2, IRX4, FZD7, JMJD4, KRT33A, MRPL2, PPP2R5B, PRMT8, PCDHGA3, SH3TC1, PPP1CB, TFAP2B, DEXI,
KCNE1, ABHD17A, ZIC1, VPS37B, MTTP, SSBP2, MPG, ABCG5, TLX3, XPNPEP3, PCDHGA1, CD52, PAX3, ARF3, PCDHGA10, TCP10L3, NIP7, GZMM, PPFIA4, SIPA1, ACTG2, GNA11, OPRL1, FOXB1, EIF4A1,
ONECUT2, METTL22, TLE2, AFF3, CACNA2D1, SIRT4, TXN2, BANF1, DDX47, PCDHGC3, ALX3, GPD1, PPP1R37, TAGLN, CADM4, EMC6, RIT2, CUX2, SCARB2, KCNIP1, MEA1, CENPBD2P, ZNF669, SPTB, ARHGAP12,
ANKRD2, TPST2, CRX, SPI1, SPHK1, PLEKHO1, SOSTDC1, ACTR3B, SLC4A7, EN1, MAP1B, SLC25A11, PRKN, CACNG1, CR2, RSPH14, AMD1, CA5A, PAX7, RPL3L, IL17RC, KAZN, PXDC1, LIN7C, AGFG2,
ACHE, SPEG, SIKE1, SLC27A5, AVPR1A, SMYD3, EYA4, PMM2, PAK1IP1, TENM1, USP27X, SNN, GAS2L1, CDK5, OR10C1, POU3F2, NSL1, SIM2, C1orf54, BET1L, CIAO2B, FOXI1, CACNG2, RRP7A, RBM8A,
MACROD1, FERMT2, RASGRP2, VAX2, DTNA, CA10, CCDC85B, PRDM16, MCAT, MAPRE3, NKX3-2, PDE9A, PYCR3, CD7, HYAL2, NEUROG1, SNCB, ADRB1, PCGF1, KLHDC3, NDRG2, SDC2, HIP1R, ASB13, CFAP410,
TIPRL, KRT31, ATP6V0A4, SMARCD3, PRELID3B, WASL, DGKQ, SCN2A, DPEP2, CRYGA, NXN, MRPL20, PPARA, ASB9, SNRPN, SDHAF1, COL13A1, NRTN, CAV2, NEUROD1, IL17B, SLC1A7, SSX2IP, EFHD2, ASIP,
HOXD12, TMEM223, CCNC, SRGN, GLP2R, ART3, NRAP, EPCIP, CTAGE11P, LGALS3, APOE, CD28, TEAD1, RPL23AP7, LILRP2, SH2D1A, ERH, MTMR12, MXRA7, MIS18A, RPE65, GLIPR1, ATP4A, ANGPT1, CDH18,
PTPRCAP, CD300A, ATP2A1, FBXL8, NPTX1, POLR2H, NINL, IL11RA, RUSF1, OTUD7B, OPCML, GGT1, GRIK1, RARA, SPINK2, PIAS2, SLC35A3, BCAP29, MAB21L1, ZP2, BCKDK, LGALS1, PTPRK, PKIG, KCNC4,
SPARCL1, TBC1D15, RENBP, TMEM106B, SMURF2, ENSA, MGP, TIMM8A, RGS19, MTSS2, PPM1E, SEC14L2, H1-3

Decreased expression (243):
ARHGAP1, MAN2B2, EGFL6, VAV3, COL14A1, GAB2, ECPAS, FBXO46, KHDRBS1, DTX4, KAT7, POLA1, FOXJ2, PZP, PGR, WNK1, VWA8, NCOA6, BHLHE41, PABPC4, IQGAP1, RBM5, VCP, RPAP1, MDC1,
CARD8, P2RY14, TMEM164, PARP6, TRIP12, RPL7, IRF4, MTMR4, MMP28, CNOT1, PMAIP1, ATXN1, CH25H, ZFYVE26, ZBTB39, RPL4, CDC16, SEC61A2, R3HDM1, CNOT4, ZNF227, WASHC5, TBC1D2B, PITRM1, SMARCC1,
TRANK1, NOL9, NOX1, DNAJC13, SETD1B, ARAP2, ADNP, PRDX6, CD70, GIGYF2, CREBBP, SQOR, FOXJ3, IARS1, ZNF304, PABPC3, KIF5A, CCDC7, FHOD3, ZFP64, SPAG4, CFAP70, CKAP5, LAMP5, MYO1D,
ZEB2, BDH1, ARFGEF1, ZHX2, CILP, LAMA3, LAMP1, KIF13B, XPO7, LARP1, HSPA1L, SPON1, MYOF, AHNAK2, SETDB1, CASK, RUNX1T1, CCN3, SERPINA1, HERC2, SYNE3, RPS8, LAX1, PTGER4, SRPRA,
PGM1, GPR107, PAX8, FYCO1, FOCAD, ARID3A, SEPTIN11, NKTR, SMC1A, HNRNPU, AIFM1, CDK2, SIAH2, SLC18A2, CLASRP, ASF1B, EMC2, IFIH1, RBM19, FOXO1, ZC3HAV1, HUWE1, CD200, MAP2K5, SF3A1,
XRCC1, PDGFRB, ZBTB40, PIM2, ATF7IP2, PER3, QRICH1, HIVEP1, SLCO1A2, SLAMF8, BRD7, PLEK, THTPA, STOM, TAP1, ZNF337, PABPC1, WNT4, ZBTB14, PPT2, AHNAK, SEC14L5, NUP188, MLEC, DLGAP2,
FMOD, UBAP2, PSMD1, MBD1, DAG1, SON, APOL2, ASXL2, SAMD9, PPP2R2B, YLPM1, ADAMTSL3, MAN1A1, ADRA2A, PHKB, KIFAP3, PRRC2C, PDZD8, GPATCH8, SECISBP2, DROSHA, C14orf93, NRDC, PIEZO2, HLA-DOB,
CPA3, TRAPPC6A, BAMBI, BNC2, ADIRF, RBM6, PROSER1, EIF4EBP2, BCL9, TDRD3, ATG13, SFRP4, MTFR1, PRDM10, KDM2A, CLDN1, MMP26, HNRNPUL1, PAIP2B, STARD5, ZNF592, SLC7A1, DYNC1H1, IGF1, PARP16,
BAHD1, ITIH5, CFLAR, RAB3GAP1, OLFML2B, CLTC, PARP1, TSHZ2, TRIM21, HOXB5, COIL, RBBP7, KCNMB3, MTO1, TRIM26, GPI, ANP32B, AACS, SELP, ZNF184, ZMYM3, GLE1, CHD7, KMT2A, ELMO1,
RPL11, ARNT, RALBP1, TARS1, TLE4, NFX1, CIZ1, EIF4B, NPHP4, ERCC5, GLI3, KCNAB2, CLCN6, APOL6, SPAG1, HERC1, TGS1, RPL18

Gene set: BRD-K92144896
